Organism: Rattus norvegicus
Source: Enrichr library TG GATES 2020
Set type: genes differentially expressed in rat or human cells and tissues after a compound
Resource: https://toxico.nibiohn.go.jp/english/

Genes (545):
Me1, Tmem247, TCPM1, Dctpp1, Nfia, Mgme1, Akr7a3, Stac3, Kifc1, Prps1, Por, Top2a, Cib2, Pold2, Glt8d2, AKR7A5, LOC100912041, Tbrg4, Isyna1, Tm2d3, Gpld1, Mmp14, Acyp1, Tsc22d3, Cystm1,
Rnf144b, LOC100912093, Nectin3, Tcea3, C1qc, Htra2, Mdm2, Saxo6, Csrp1, Eif4ebp1, Apoc4, Olr59, Slc13a3, Thnsl1, LOC134484068, Irf2bp2, Meox2, Cyp17a1, Tmem14c, Jchain, Pld4, Mybpc1, Reep6, Rfc2, Avpr1a,
Akr1c1, Slc6a6, Atp11c, Fkbp8, Ifih1, Cd276, Lrrfip1, Fmo1, Slco1b2, Acot9, Ska1, Cidea, Idh2, Hat1, Adgre1, Ca3, Ccnd1, Nt5e, Rfc4, Kif20b, Melk, Pycard, Il13ra2, Fgl2, Adprm,
Eci1, Slco1a6, Lactb2, Prc1, Msra, Cd53, Col1a2, Xrcc6, Txn1, Tmsb4x, Aco1, Gstm4, Ablim1, Arpp19, Col14a1, Uhrf1, Birc5, Sgpl1, Cxcl13, RT1-Db1, Fcna, Mki67, Sdf2l1, Dnajc9, Tpd52,
Pklr, Ifitm1, Mcm4, Atp5if1, Ipo5, Creg1, Psat1, Dmgdh, Ugt2b7, Klf15, Slc66a3, Phgdh, Kynu, Racgap1, Zdhhc2, Asf1b, Id4, Tspo, Clec4f, Tfrc, Slc16a10, Palm2akap2, Ugt2b1, Cyp2e1, Lpxn,
Arhgap11a, Sgk1, Ndc1, Aif1, Cmss1, Ccna2, Dap, Smc2, Hsd3b7, Prodh1, LOC501038, Gulo, Zpr1, Rpl12, Cbx5, Lect2, Ahsa1, Gstm3, Gmnn, Mrps33, Gngt2, Acacb, Crat, Lrtm2, Depdc1,
Pdgfrb, Klrk1, Cks2, Ift25, Ildr2, Rtp4, Tubb4b, Aspm, Papss2, Spg7, Cenpn, Zwilch, Lrp5, Ephx1, Hacl1, Aqp9, Ackr4, Ang, Acot2, Xtbd1, Gjd3, Wipf1, Rab32, H2az1, Smad7,
Oaf, Cenpi, Bkgd, Laptm5, LOC100910973, Kdr, Lgsn, Nr1d2, Afm, Cxcl12, Lipc, Slc38a3, Tmem97, Mcm7, Pter, Abcb1a, Cdo1, Pclaf, Npas2, Dlgap1, Kif18b, Eed, Angptl3, Kxd1, Fgf21,
Dtl, Ccnb1, Nap1l1, Arhgef28, Pgrmc1, Afg3l2, Tkt, Itgal, Ccne2, Cd37, Lcp1, Tcf19, Sik2, Ctla2a, Prss37, C1S1, Isg20, Sult1a1, Slc13a4, Slbp, Cavin3, Adss1, Rasgef1b, St6galnac4, Dlc1,
Mad2l1, Mcrip2, Gclc, Tmem163, Cyp3a23-3a1, RT1-S3, St8sia1, Akr1d1, Cyp2b3, Kif23, Hmox1, Rrm1, Rmdn2, Mcm6, Snrpa1, Gstm1, Gsta3, Rexo4, Epcam, RT1-Ba, Caprin1, Pde4b, Gstp1, Asb5, Gstt1, Aurkb,
Pmm1, Cd74, Xpnpep3, Kif20a, Nuf2, Plk4, Igfbp3, Sez6, App, Clec4a3, Oxnad1, Folr2, Tstd3, Coro1a, Mpeg1, Mybl1, Fmo5, R3hdm2, Col1a1, Fgf1, Plpp3, Ddc, Mt2, Plvap, Arsl,
Rpa1, Pla2g12a, Amacr, Nup85, Slc17a1, Aldh1a1, Aurka, Mgst2, Uggt1, Tmem120a, Paxip1, Psma7, Rbp1, Rin2, Acadsb, Napsa, Fkbp11, Cdca3, Rnase4, Krt87, Dab1, Asns, Zwint, Ncapd2, Retreg1,
Lgalsl, Cyfip2, Rab30, Il6r, Cd68, Igsf1, Gins4, Inhba, Acot4, Cldn10, Abcc9, Foxm1, Cldn25, Adgrg2, LOC100911030, Cyp1a2, Xiap, Stn1, Gpd1l, Chek1, Igfbp1, Cep76, Mcm3, Sv2b, Mreg,
Abcc4, Mlec, Ugdh, Eif2a, Creld1, Sri, Prodh2, Fen1, Hscb, Hcst, Akr1c12, Sdc2, Cdca5l1, Isg15, Nusap1, Tk1, Nat8f4, Ect2, Ano7, Pla2g4a, Pik3c2g, Lmnb1, Polr3g, Cyp2t1, Slfn5,
Abcc3, Dtymk, Txnrd1, Cyp8b1, Lgals1, Hmgn3, Setd4, Itgb2, Mnd1, Rchy1, Elovl5, Hspb1, Rac2, Ghrl, Trmt10b, Zfp367, Slco1a4, Reep5, Abhd2, Gsr, Gstt3, Esco2, Snx10, Col3a1, Akr1b15,
Rprm, Tmem79, Atad2, Tmem50b, Usp14, Mgat4b, Kif22, Acsm2, Tacc3, Prl2b1, Tmed3, Slc35e3, Pcna, Popdc2, Serpina4, Nfam1, Lox, Serpina11, Zmiz2, Cd5l, Usp20, Bub1, Fhip2a, Kif11, Dpyd,
H6pd, Nup43, Bmf, Rfwd3, Rbfa, Srxn1, Lrat, Vegfb, Eif4ebp3, Pex11a, Loxl2, Sephs2, Ech1, Alas2, Rexo2, Ifi44l, Psmg2, Slc48a1, Phtf2, Vipr1, Tom1l2, Ca2, Malsu1, Dmac2l, Ms4a6a,
Cited2, Sash3, Pbk, Scd, Dusp1, Adhfe1, Rbl1, Col8a1, Gas5, Cpt2, Lyz2, Pxdc1, Slc17a3, Cyp2j3, Ctss, Dut, LOC102546766, Cenpk, Thop1, Pttg1ip, Lsm8, Syf2, Lrrc8c, Spc24, Cdk1,
Mrps18b, Gnmt, LOC102555400, Marcks, Tyrobp, C1qb, Syne1, Nrep, Cryl1, Slc26a1, Cyp2c13, Tfec, Mgll, Btrc, Cct7, Slc1a2, Psip1, Gclm, Anxa7, Rbm39, Cyp2d4, Inhbc, Pabpn1, Ptgr1, Clcn3,
Slc8a1, Htatip2, Hibch, Ccl6, Myo1b, RT1-Da, Papss1, Icoslg, Fcer1g, B2m, Copz2, Gpnmb, Hsdl2, Prkra, Dctn1, Lrpprc, Glrx2, Dscc1, Cd163, Abcb6, Comtd1, Trib3, Slc22a1, Cct8, Hmmr,
Il4r, Slc6a9, Ccl5, Sult1c2a, Hltf, Slc28a2, Tsc22d1, Nr3c1, Tubb5, Pck2, Plin2, Pdcl3, Gstm2, Gsta4, Adh4, Cxxc1, Slc17a4, Hmgcr, Csf1r, Anxa3, Grb7, Smc4, Shcbp1, Serpina3m, C1qa, Bbox1,
LOC102554026, Aig1, Pck1, Tmem140, Cltb, Gucy1a1, Mms22l, Fbxl4, Plin3, Manba, Itih1, Spc25, Cyp7a1, Or7d11b-ps1, Pabpc4, Cd38, LOC102550606, Plcxd2

Set: 4d chlormezanone
